Organism: Homo sapiens
Source: Harmonizome dataset Tahoe Therapeutics Tahoe 100M Perturbation Atlas
Set type: drug perturbation
Association: gene-drug perturbation associations by differential expression of gene following drug perturbation
Measurement: gene expression by RNA-seq

Increased expression (100):
TPT1 HSP90B1 HSPA5 MDM2 EEF2 RPLP2 RPL35A EPS8 RPS23 GOLGA4 RPS13 RPS25 GFPT1 HLA-B EEF1A1 FAT1 RPL7A CANX RPL36A RPL38 RPL4 FOXO1 MON2 RPS29 UGT1A6
AKAP9 TAX1BP1 RPS24 RPS11 RPS15 PKP2 UBC CLTC ABHD17C SEL1L CCPG1 AGR2 RPL8 EIF4B TXNRD1 TNRC18 SEMA4B P4HB PTEN IER3 COPB1 PDIA4 GARS1 RPS27A HM13
RPL28 JMY EREG GCNT3 ATXN1 KDM3A SHROOM3 CALR PDIA3 SEC24D PRAG1 PTPN13 RFX3 CEP95 HDLBP ARHGAP29 GOLGB1 RPL31 GLG1 WWC1 BRAF VDAC1 TNFRSF10B NFE2L2 RRBP1
NDRG1 DSCAM TTC3 LOC112694756 SLC7A11 BTBD9 GCC2 IARS1 HLA-E TPST1 RPS10 GOLGA2 SCAF11 RNF145 AVL9 NIBAN2 ASNS ELF3 XPC TMEM263 RAB5A RHPN2 TSPAN8 NKTR TNIP1

Decreased expression (100):
- CD55 (CD55 molecule (Cromer blood group))
- TMSB10 (thymosin beta 10)
- ANXA2 (annexin A2)
- GPRC5A (G protein-coupled receptor class C group 5 member A)
- RPS19 (ribosomal protein S19)
- RPL23 (ribosomal protein L23)
- RPLP1 (ribosomal protein lateral stalk subunit P1)
- IMMP2L (inner mitochondrial membrane peptidase subunit 2)
- RPS3 (ribosomal protein S3)
- IL1RAPL1 (interleukin 1 receptor accessory protein like 1)
- LMO7 (LIM domain 7)
- ZSWIM6 (zinc finger SWIM-type containing 6)
- GMDS (GDP-mannose 4,6-dehydratase)
- SLCO1B3-SLCO1B7 (SLCO1B3-SLCO1B7 readthrough)
- RPS6 (ribosomal protein S6)
- MSI2 (musashi RNA binding protein 2)
- FRMD5 (FERM domain containing 5)
- LPP (LIM domain containing preferred translocation partner in lipoma)
- PHLDA1 (pleckstrin homology like domain family A member 1)
- HSP90AA1 (heat shock protein 90 alpha family class A member 1)
- SPINK13 (serine peptidase inhibitor Kazal type 13)
- THSD4 (thrombospondin type 1 domain containing 4)
- RPL18 (ribosomal protein L18)
- EZR (ezrin)
- RPL5 (ribosomal protein L5)
- PPP3CA (protein phosphatase 3 catalytic subunit alpha)
- LGR5 (leucine rich repeat containing G protein-coupled receptor 5)
- CLDN4 (claudin 4)
- RPS17 (ribosomal protein S17)
- CALB1 (calbindin 1)
- RPL17-C18orf32 (RPL17-C18orf32 readthrough)
- RPL13A (ribosomal protein L13a)
- RPL34 (ribosomal protein L34)
- HNRNPA2B1 (heterogeneous nuclear ribonucleoprotein A2/B1)
- RPL36 (ribosomal protein L36)
- PTPRK (protein tyrosine phosphatase receptor type K)
- INTS6 (integrator complex subunit 6)
- PSD3 (pleckstrin and Sec7 domain containing 3)
- RABGAP1L (RAB GTPase activating protein 1 like)
- MYO5B (myosin VB)
- PDLIM5 (PDZ and LIM domain 5)
- MX1 (MX dynamin like GTPase 1)
- OXSR1 (oxidative stress responsive kinase 1)
- GLS2 (glutaminase 2)
- CATSPERB (catsper channel auxiliary subunit beta)
- RBM25 (RNA binding motif protein 25)
- PDE4D (phosphodiesterase 4D)
- RPL26 (ribosomal protein L26)
- DDX60L (DExD/H-box 60 like)
- MPRIP (myosin phosphatase Rho interacting protein)
- SP100 (SP100 nuclear body protein)
- RCOR1 (REST corepressor 1)
- RPS8 (ribosomal protein S8)
- RPL9 (ribosomal protein L9)
- PLSCR1 (phospholipid scramblase 1)
- AKAP13 (A-kinase anchoring protein 13)
- DENND1A (DENN domain containing 1A)
- PARD3 (par-3 family cell polarity regulator)
- DSG3 (desmoglein 3)
- RNF213 (ring finger protein 213)
- YBX3 (Y-box binding protein 3)
- UBAP2 (ubiquitin associated protein 2)
- PTPRB (protein tyrosine phosphatase receptor type B)
- MT2A (metallothionein 2A)
- SLTM (SAFB like transcription modulator)
- RIMKLB (ribosomal modification protein rimK like family member B)
- MYO1E (myosin IE)
- OAS3 (2'-5'-oligoadenylate synthetase 3)
- UBE2E2 (ubiquitin conjugating enzyme E2 E2)
- EIF2AK2 (eukaryotic translation initiation factor 2 alpha kinase 2)
- DSPP (dentin sialophosphoprotein)
- RIGI (RNA sensor RIG-I)
- RPL19 (ribosomal protein L19)
- SLC25A3 (solute carrier family 25 member 3)
- COBL (cordon-bleu WH2 repeat protein)
- ARL6IP1 (ARL6 interacting reticulophagy regulator 1)
- CUX1 (cut like homeobox 1)
- PARD3B (par-3 family cell polarity regulator beta)
- LGALS3 (galectin 3)
- RPS27 (ribosomal protein S27)
- RPL12 (ribosomal protein L12)
- MBNL1 (muscleblind like splicing regulator 1)
- PCBP2 (poly(rC) binding protein 2)
- SVIL (supervillin)
- DDIT4 (DNA damage inducible transcript 4)
- PTPRG (protein tyrosine phosphatase receptor type G)
- CTBP2 (C-terminal binding protein 2)
- SLC2A13 (solute carrier family 2 member 13)
- TRAPPC9 (trafficking protein particle complex subunit 9)
- TC2N (tandem C2 domains, nuclear)
- IGF1R (insulin like growth factor 1 receptor)
- TJP1 (tight junction protein 1)
- SERPINB5 (serpin family B member 5)
- CCSER1 (coiled-coil serine rich protein 1)
- TPI1 (triosephosphate isomerase 1)
- ITGA2 (integrin subunit alpha 2)
- CARMIL1 (capping protein regulator and myosin 1 linker 1)
- TMBIM6 (transmembrane BAX inhibitor motif containing 6)
- VTI1A (vesicle transport through interaction with t-SNAREs 1A)
- PATJ (PATJ crumbs cell polarity complex component)

Set: Bisoprolol (hemifumarate)_LoVo
Bisoprolol (hemifumarate) perturbation in LoVo cell line (Tahoe Therapeutics)
